Organism: Homo sapiens
Source: Enrichr library LINCS L1000 Chem Pert
Set type: genes differentially expressed after treatment with a drug or compound
Resource: https://clue.io/

Up-regulated or higher (32):
- CLN5 (CLN5 lysosomal BMP synthase)
- CDC14A (cell division cycle 14A)
- CCHCR1 (coiled-coil alpha-helical rod protein 1)
- EBAG9 (estrogen receptor binding site associated antigen 9)
- PTK2B (protein tyrosine kinase 2 beta)
- IL16 (interleukin 16)
- HOXA11 (homeobox A11)
- ATG9A (autophagy related 9A)
- HEBP1 (heme binding protein 1)
- CORO1A (coronin 1A)
- HADHA (hydroxyacyl-CoA dehydrogenase trifunctional multienzyme complex subunit alpha)
- DCAF11 (DDB1 and CUL4 associated factor 11)
- AK2 (adenylate kinase 2)
- PTPN21 (protein tyrosine phosphatase non-receptor type 21)
- CREB3L1 (cAMP responsive element binding protein 3 like 1)
- HLF (HLF transcription factor, PAR bZIP family member)
- DNAI2 (dynein axonemal intermediate chain 2)
- GTSE1 (G2 and S-phase expressed 1)
- DDX28 (DEAD-box helicase 28)
- ADRA1A (adrenoceptor alpha 1A)
- ASXL2 (ASXL transcriptional regulator 2)
- JPT2 (Jupiter microtubule associated homolog 2)
- AHNAK (AHNAK nucleoprotein)
- HNRNPH2 (heterogeneous nuclear ribonucleoprotein H2)
- HLTF (helicase like transcription factor)
- AKT1 (AKT serine/threonine kinase 1)
- ATP6V1E1 (ATPase H+ transporting V1 subunit E1)
- BBS4 (Bardet-Biedl syndrome 4)
- NALF2 (NALCN channel auxiliary factor 2)
- ASIC2 (acid sensing ion channel subunit 2)
- TMEM97 (transmembrane protein 97)
- DNASE1L1 (deoxyribonuclease 1 like 1)

Down-regulated or lower (9):
ALPK3, ANK2, CCND1, INHBE, NCKAP1, PRR5, PSMA7, SNHG20, ZWILCH

Set: CPC008 PC3 24H-ncgc00242335-01-10.0
